Organism: Homo sapiens
Source: Harmonizome dataset LINCS L1000 CMAP Signatures of Differentially Expressed Genes for Small Molecules
Set type: small molecule perturbation
Association: gene-small molecule associations by differential expression of gene following small molecule perturbation
Measurement: gene expression by L1000 assay

Increased expression (47):
1060P11.3, AKR1B1, AKR1C1, AKR1C2, AKR1C3, ALCAM, BAG3, CCNB1IP1, CDH2, CDKN2A, CYBA, DDIT4, FGF13, GCLM, GPER1, GRAMD2B, H1-0, HERPUD1, HMOX1, HTATIP2, IDS, IQGAP2, KYNU, LCP2, LGR5,
MAMLD1, MTHFD2, MYO10, NIBAN1, NQO1, NR3C1, SERPINE1, SERPINE2, SLC7A1, SLC7A11, SMAD7, SNHG32, SOX9, SPATS2L, STC2, STX1A, TCN1, THBD, TSPYL5, UCHL1, UCP2, VLDLR

Decreased expression (41):
- SPARCL1 (SPARC like 1)
- THBS2 (thrombospondin 2)
- COLEC12 (collectin subfamily member 12)
- PECAM1 (platelet and endothelial cell adhesion molecule 1)
- NNMT (nicotinamide N-methyltransferase)
- HBB (hemoglobin subunit beta)
- ZNF586 (zinc finger protein 586)
- STAB1 (stabilin 1)
- CD93 (CD93 molecule)
- NFE2 (nuclear factor, erythroid 2)
- S100A9 (S100 calcium binding protein A9)
- S100A8 (S100 calcium binding protein A8)
- YWHAE (tyrosine 3-monooxygenase/tryptophan 5-monooxygenase activation protein epsilon)
- ORC1 (origin recognition complex subunit 1)
- IL13RA2 (interleukin 13 receptor subunit alpha 2)
- HEBP2 (heme binding protein 2)
- DCN (decorin)
- FCGR2B (Fc gamma receptor IIb)
- ARNT2 (aryl hydrocarbon receptor nuclear translocator 2)
- TM4SF1 (transmembrane 4 L six family member 1)
- ADA (adenosine deaminase)
- GJA1 (gap junction protein alpha 1)
- ID1 (inhibitor of DNA binding 1)
- SPARC (secreted protein acidic and cysteine rich)
- JCHAIN (joining chain of multimeric IgA and IgM)
- F13A1 (coagulation factor XIII A chain)
- CXCL14 (C-X-C motif chemokine ligand 14)
- CD1E (CD1e molecule)
- PRKAR2B (protein kinase cAMP-dependent type II regulatory subunit beta)
- CD1D (CD1d molecule)
- CLEC2B (C-type lectin domain family 2 member B)
- MTCL1 (microtubule crosslinking factor 1)
- CD9 (CD9 molecule)
- FABP5 (fatty acid binding protein 5)
- IGL (immunoglobulin lambda locus)
- HOPX (HOP homeobox)
- IGHD (immunoglobulin heavy constant delta)
- SDC1 (syndecan 1)
- HCAR3 (hydroxycarboxylic acid receptor 3)
- ANGPT2 (angiopoietin 2)
- TGFB1 (transforming growth factor beta 1)

Gene list: BRD-K05452595_-666_HEPG2_6.0_h_10.0_um
